Sex Late Trimester Placenta GSE109082 1
Homo sapiens, Enrichr library RNAseq Automatic GEO Signatures Human

Study: GSE109082
Set type: genes differentially expressed between conditions of a GEO RNA-seq study

Up-regulated or higher (250):
GTPBP6, PAM, MYL9, RRAS, MTMR8, ALOX5, CFL1, NLGN4Y, GUCY2F, ARHGEF9, MRGPRE, PCDH11Y, ANOS2P, TUBG1, SLC6A2, TLE5, PCDH1, HPCAL1, TMSB4Y, CD99P1, TBX20, ENG, CPXM2, INSR, NECTIN1,
GMEB2, UTY, MAP3K6, CCDC178, HBM, RNF25, AEN, LY6D, CSMD1, N4BP3, PSMA6P1, ID3, CDY4P, EFHD1, H1-2, SLC27A4, PRKCE, LIMS2, SSR4, SCYL1, TNFRSF12A, CDKN1A, CACNG4, CAPN6, PHETA2,
ILK, CRIP2, C19orf53, MRPL28, ADGRE5, ARMCX3, ADM, FTSJ1, CALHM3, MEGF6, HBG2, NAB2, HTRA1, ADGRL3, CTD-3138B18.4, TMEM256-PLSCR3, TXLNGY, MT1L, BEX1, STX5, NLRC5, ASMTL, VAMP7, HMGCS2, ZBED1,
DDX28, PKIG, TREML3P, GNB2, POLR2E, ADAP1, DDIT3, NDUFA3, SNRNP25, AIP, BMP4, EHD3, GADD45GIP1, ANOS1, CLDN6, MAGED4B, KAT5, CALHM2, IMPA2, SVBP, RAB34, PNKD, HBA1, GMIP, DCTN2,
B4GALT3, CDK2AP2, EBI3, USP9Y, ANGPTL4, ETV4, MFAP2, FDX2, PLBD2, HACL2, CTDNEP1, LY6G6C, GYG2P1, PDLIM7, PROCR, MFSD2A, PRKY, PAPPA2, FRG1EP, FABP5P7, SMARCB1, AURKC, TMEM54, SUGCT, PAFAH1B3,
ERICH5, C6orf47, ZNF593, KXD1, CCDC89, CRIP1, RAB11FIP5, FZD10, CYP11A1, TMC6, UGT2B7, CSF1R, LENG1, L1CAM, LSM12P1, EPOR, UNC5CL, KCNE5, CORO1A, RAB7A, PSME2, MRPL9, TLE2, TUBB3, RUSC2,
TSNARE1, NCAM2, HES2, ACHE, PSME3, MKNK2, SZRD1, CD320, COPE, ISCA1P1, SFXN3, PRCC, STAT6, SYDE1, CLTB, DBN1, PCGF1, CSRP1, EBF2, FRG1JP, CORO1B, AGPAT2, KDM5D, DGKZ, ATOSB,
GALE, PPIB, IGF2, HSPB1, LCP1, ACTR1A, PPP1R14B, ZYX, SLC16A3, MTX1, MED11, ST3GAL1, ZNF703, FLOT1, CXXC5, GSPT2, THAP3, SQSTM1, DDX3Y, NKAIN4, KCNK1, MRPS11, SAMD1, IL3RA, ATP11A,
TLN1, TNFRSF10C, KNSTRN, CLDN7, ALDH3B2, GRN, LRFN3, NOL12, ABCG1, PORCN, NBPF6, ANKRD33, FAM3C2P, TTYH3, MAGEH1, EIF4A1P2, SF3A1, FAM120A2P, ZNRD2, UBL7, CDK4, TAGLN, RP9P, OSBPL1A, TGM2,
RELL1, RPS4Y1, SERTM2, BUD13, IGHE, EFS, CD99, EIF1AY, FBLN1, SREBF1, C2orf72, RPS6KA1, RP11-574F21.3, ARMCX6, H3C11, MIDN, ZFY, GFUS, EFNB1, HYAL3, BTF3L4P2, KRT18P10, DDT, RXRG, FLNA

Down-regulated or lower (250):
DIPK1A, ZNF43, OMG, MBNL3, TAS2R20, MBNL1, FAM184A, SLC5A3, ZNF781, HDAC8, OXR1, RNF217, PLS1, NR1D2, CCDC186, SETD7, CEP135, AHI1, FAXDC2, PHTF1, CEP162, SCAI, GCNT2, TNPO1, GOLGA8IP,
GCNT4, CDK6, TMEM243, IFT80, GLCE, EIF2S3, MBLAC2, MME, UBR3, HPS3, EIF1AX, RP11-814E24.3, HDIP1, ZFX, SLC22A5, NPAP1, EIF4EP1, RAB27B, RPL23AP11, LONRF2, ANAPC1P1, AADACL2, NPIPA7, RP11-386I23.1, TMTC3,
ATP13A3, ZNF440, ZNF799, CD2AP, BMS1P13, RPS4XP5, SERTAD4BP, RPS4X, SPPL2A, PLEKHA8, RAPGEF6, ITGB8, TMEM168, OR7E94P, SYBU, NAA30, SLC25A16, KDM4C, BCKDHB, ACADL, NKAPP1, PTCD2, SCAND3, DMXL1, ENC1,
RBL1, PDP2, DDX3X, STOX2, RBM41, N4BP2, EXTL2, SGK3, CHML, ALG10B, SLC2A13, RP11-64D22.1, KDM5C, CATSPER2P1, DPY19L3, PUDP, KLRA1P, REL, BRCC3, PTAR1, OSBPL3, ZYG11B, ZNF10, OFD1, KLHL42,
FMO3, TMED8, PDE7A, KDM6A, C1GALT1, PCMTD2, ALDH6A1, ASAH2B, PKN2, IKZF2, TMEM144, PUS7L, UHRF2, ZNF300, TMPRSS4, ZNF138, CA5B, TMEM64, CAB39L, OTULIN, GPD1L, ARHGAP18, UNGP1, GOLGA8S, PARD6B,
ERMP1, CPNE8, UVRAG, RP11-526D8.7, SLC25A40, TENT5B, HACD3, NR4A2, RASSF6, FAXC, AP004289.1, CENPC, MSH5-SAPCD1, SLC25A14, ASPH, ORMDL1, NEU3, BCLAF3, DPY19L1, NRP1, RIBC1, FSBP, ZNF730, NHLRC3, ACADSB,
HSPD1P6, RAB30, CHM, ZNF780B, PAQR3, GRAMD1C, C11orf65, SMIM13, PGAP1, MBTPS2, SCYL3, GOLGA8M, DZIP3, TRAPPC2, GPR22, PPM1K, SLC25A36, ANXA8, TMEM67, WDFY1, MTND5P26, TTPA, TAF1D, DR1, USP53,
MMS22L, ZBTB44, CLCC1, CDH26, PCNX4, DPY19L4, ZNF737, GCLM, BMPR1A, TBC1D32, DDHD2, RTTN, CCDC171, TMCC3, TECRL, IRAK1BP1, DGKH, ATP10B, HOMER1, ZDHHC17, KCNJ16, ANKRD44, ZNF300P1, SLC35D1, SNX13,
SLC60A1, STEEP1, SMC1A, GOLGA8J, BAG2, OMD, CFAP44, STS, GOLGA8N, HS6ST2, SUPT3H, CTD-3105H18.14, PABIR2, ZNF175, TK2, RUFY3, ANXA9, ELMOD2, ZNF780A, SMCHD1, TNIK, LYPLAL1, WHAMMP2, SSUH2, ZNF451,
TAF4B, AGL, DCP2, PCYOX1, ZDHHC21, HACE1, WWOX, RP11-201O14.1, POLG2, STX7, NTPCR, NUDT4, ZFAND5, MBOAT2, XPR1, SLC44A3, ACSL1, DNAJB14, FANCM, YIPF6, GOLGA8R, HSD17B10, YY2, DBT, TAS2R14
